Silenced gene: ANHX
Species: Homo sapiens
Database: CM4AI KOLF21J CRISPRi Gene Perturbation Atlas, Harmonizome

Up-regulated genes (218):
NTRK1, GPR33, PLSCR4, C8orf89, TTLL8, C20orf202, OR10G3, RFX6, KCNK9, UBE2U, EFCAB10, DOCK11, RBMXL2, USP27X, FMC1, PCDHA3, TRIM55, MUC1, TMEM235, C10orf90, GOLGA6L7, PTH, DDX4, SIX2, DMRTB1,
RNASE9, TXNDC2, OR4D9, TMEM176A, BATF, CNTN6, HHIPL2, DSG1, MAPKAPK3, ART4, FAM89B, PNMA6F, PSG9, CRHR1, PLK5, ACOT1, NPHS2, CA6, SPAM1, TRPV5, CPO, PRR18, OPN4, TMEM238L, ITGA8,
COX8C, PLCD4, UBE2E3, DRD2, TNFSF4, CKM, TAF9B, ASTL, DCAF6, PPEF2, APOL6, RPL13A, GRIN1, MSX2, IGSF10, DSG3, TEX52, CRACDL, CSMD3, SDR16C5, LILRA4, CLDN9, TMEM204, CYP4A11, EXTL1,
PSKH2, LPA, SNAPIN, PLVAP, LRRC28, NNMT, OR56A3, KCNN4, SMIM10L2A, SLC34A2, BCL2A1, PTH2, YBEY, ALOX5AP, C20orf144, GPSM2, C10orf105, PDE6A, TMPRSS7, NAV3, SLC22A8, ZNF575, CHIT1, OR2F1, HCLS1,
GYS2, KLHL4, SPEGNB, STEAP4, ITGAX, OR13C3, SLC22A11, CD1C, IRF5, ABCA4, OR52N5, NT5C1A, ACTN4, H4C14, CYP1A2, TMEM217, ZNF627, SPANXB1, C1orf105, NR0B1, POU5F2, HTR1B, GCGR, PLAAT2, IMPG1,
ST6GALNAC3, CTRB1, MYL4, NIM1K, NPSR1, NDST4, FITM1, RBPJL, GARIN6, TMPRSS13, SLC22A9, TBXT, BMP3, ZACN, TSC22D3, KLHL10, LST1, GPR62, KY, GC, DPPA3, TAS2R46, PDGFC, LGALS9, XCL1,
ACTN2, ZNF860, DOCK1, EIF4A2, TCEA3, ASB17, GPALPP1, SPMIP9, TBC1D21, PIK3R6, CHI3L2, CFAP276, CSAG2, SPMIP10, H1-6, FABP1, IL1R1, STYXL2, MMUT, CIMAP1B, BCL2L12, CDHR5, MOV10L1, SLC10A1, SLC39A8,
PECAM1, SP7, DNPEP, PUS10, GBA3, HBA1, ZNF704, ZNF579, ZNF716, SLC34A1, RAB44, GLT8D1, WBP11, SMIM23, UCP1, RTP3, SLC30A8, KIF19, TMEM88, CELA1, TEX53, MICU2, DRC7, MUC13, ATP13A5,
CBLC, IFITM10, NPAP1, EIF1AX, HTR6, CORO6, KLK11, ETNPPL, CATSPERB, CFHR1, OVOL3, GREP1, GLYAT, LRTM3, UBE2O, LY9, MYOM2, TAS2R41
